Organism: Mus musculus
Source: Enrichr library SysMyo Muscle Gene Sets
Set type: genes differentially expressed in disease samples or models against controls
Resource: http://sys-myo.rhcloud.com/

Down-regulated or lower (161):
Abcd3, Abhd1, Acaa2, Acadm, Acads, Acadvl, Acat1, Acot1, Acot2, Acox1, Acsl1, Acta1, Adra1b, Adrb1, Agpat2, Agpat3, Alad, Aldh9a1, Angptl3, Ankrd37, Apbb1, Apex2, Aplp2, Apmap, Aqp1,
Arel1, Armh4, Art4, Baz1a, Bcl2l13, Bdnf, Bfar, Bri3bp, Cad, Cat, Cdk18, Cdk6, Chkb, Chrna2, Cidea, Coq3, Cpt2, Creg1, Ctla4, Dbi, Dcbld2, Dcp1a, Dctn6, Decr1, Deptor,
Dgat2, Dhrs4, Dsg2, Dusp7, Dysf, Ech1, Eci1, Eci2, Egf, Egln3, Ehhadh, Ell2, Elmod3, Ephx2, Etfdh, Fah, Fbp2, Fbxo21, Fgf1, Fitm2, Fkbp10, Gk, Glo1, Gna12, Gpam,
Gpat3, Grb10, Hacl2, Hadh, Hadha, Hadhb, Helb, Hmgcs2, Hsd17b11, Hsd17b4, Hsdl2, Hspb6, Iba57, Ift70b, Igsf23, Impa2, Irx3, Jcad, Kcnj2, Lgals4, Lin7c, Lpcat3, Lrrc39, Ltbp4, Mapk14,
Mettl28, Mettl9, Mief2, Mlycd, Mmd, Mrpl28, Psap, Nfe2l1, Arc, Nudt7, Nudt9, Otud4, P3h4, Paqr9, Pdk4, Pex11a, Pex19, Pfkfb1, Pgm2, Plaat1, Plbd1, Plin5, Pnpla2, Ppara, Ppp1r3d,
Prrg1, Ptp4a1, Ptpn3, Pxmp4, Rab12, Rab9, Retsat, Rgs2, Saraf, Scarb2, Scn4b, Serpina3n, Serpine1, Sh3bgr, Slc22a3, Slc22a5, Slc25a20, Slc25a22, Slc25a42, Slc27a1, Slc40a1, Smpd2, Sspn, Stom, Tacc2,
Me1, Tesc, Tmed5, Tmem135, Trp53inp2, Tshz1, Tspan3, Ube2h, Ucp3, Vwa8, Zdhhc14

Gene list: MGS1240 Murine age9to12wk heart oral dose fatty acid triolein PPARalphaKO v WT GSE30495
Study: GSE30495
